# MGS361 Human adult quad type2 diabetes v type2 diabetes first degree relatives E-MEXP-2559

Organism: Homo sapiens
Source: Enrichr library SysMyo Muscle Gene Sets
Set type: genes differentially expressed in disease samples or models against controls
Resource: http://sys-myo.rhcloud.com/

Up-regulated or higher (141):
- MRPL33 (mitochondrial ribosomal protein L33)
- ZNF337 (zinc finger protein 337)
- LINC00174 (long independently transcribed non-coding RNA 174)
- ATP5PF (ATP synthase peripheral stalk subunit F6)
- GPR27 (G protein-coupled receptor 27)
- INPP5D (inositol polyphosphate-5-phosphatase D)
- RP11-319E12.1
- LTF (lactotransferrin)
- AC079922.3
- CTA-299D3.8
- FAM13A-AS1 (FAM13A antisense RNA 1)
- CYP26B1 (cytochrome P450 family 26 subfamily B member 1)
- XXBAC-B444P24.8
- DENND10P1 (DENND10 pseudogene 1)
- IL11RA (interleukin 11 receptor subunit alpha)
- TFF1 (trefoil factor 1)
- TTR (transthyretin)
- RP11-451G4.2
- RPL35P8 (ribosomal protein L35 pseudogene 8)
- PTPN6 (protein tyrosine phosphatase non-receptor type 6)
- FRMPD3 (FERM and PDZ domain containing 3)
- LBX2-AS1 (LBX2 antisense RNA 1)
- TRPC2 (transient receptor potential cation channel subfamily C member 2 (pseudogene))
- PENK (proenkephalin)
- DBI (diazepam binding inhibitor, acyl-CoA binding protein)
- ASS1 (argininosuccinate synthase 1)
- GKN2 (gastrokine 2)
- GPR35 (G protein-coupled receptor 35)
- MAN1B1-DT (MAN1B1 divergent transcript)
- DRC4 (dynein regulatory complex subunit 4)
- LINC01107 (long independently transcribed non-coding RNA 1107)
- CMTM7 (CKLF like MARVEL transmembrane domain containing 7)
- RP5-1187M17.10
- SLC25A34 (solute carrier family 25 member 34)
- RPUSD2 (RNA pseudouridine synthase domain containing 2)
- RP11-263K19.4
- LCN15 (lipocalin 15)
- PIK3R3 (phosphoinositide-3-kinase regulatory subunit 3)
- SAXO1 (stabilizer of axonemal microtubules 1)
- FCER1G (Fc epsilon receptor Ig)
- RP11-225H22.4
- GALNT10 (polypeptide N-acetylgalactosaminyltransferase 10)
- BATF2 (basic leucine zipper ATF-like transcription factor 2)
- MRPL34 (mitochondrial ribosomal protein L34)
- UBOX5 (U-box domain containing 5)
- RNF39 (ring finger protein 39)
- ZNF503 (zinc finger protein 503)
- CTB-186H2.3
- FZD3 (frizzled class receptor 3)
- KGD4 (alpha-ketoglutarate dehydrogenase subunit 4)
- NBEAL2 (neurobeachin like 2)
- LINC02874 (long independently transcribed non-coding RNA 2874)
- SIGLEC1 (sialic acid binding Ig like lectin 1)
- AC010744.1
- CCND2 (cyclin D2)
- EXOC3L1 (exocyst complex component 3 like 1)
- RP11-333B11.1
- SRP9 (signal recognition particle 9)
- PIGU (phosphatidylinositol glycan anchor biosynthesis class U)
- SAMD11 (sterile alpha motif domain containing 11)
- RP11-297L17.2
- FBXL15 (F-box and leucine rich repeat protein 15)
- AC005498.3
- SCAND1 (SCAN domain containing 1)
- CITED2 (Cbp/p300 interacting transactivator with ED-rich tail 2)
- SH3GL3 (SH3 domain containing GRB2 like 3, endophilin A3)
- RP11-209A2.1
- RP11-334J6.6
- NUAK2 (NUAK family kinase 2)
- STX17-AS1
- AVPR1B (arginine vasopressin receptor 1B)
- FNDC7 (fibronectin type III domain containing 7)
- MYL4 (myosin light chain 4)
- DNAI1 (dynein axonemal intermediate chain 1)
- DNASE2 (deoxyribonuclease 2, lysosomal)
- DUSP23 (dual specificity phosphatase 23)
- RP1-292L20.3
- RP11-386M24.6
- PROKR2 (prokineticin receptor 2)
- SH3PXD2B (SH3 and PX domains 2B)
- NICOL1 (NELL2 interacting cell ontogeny regulator 1)
- RP11-505K9.1
- RAD9A (RAD9 checkpoint clamp component A)
- CDC25B (cell division cycle 25B)
- PLEK2 (pleckstrin 2)
- SLC25A48 (solute carrier family 25 member 48)
- GNG5 (G protein subunit gamma 5)
- ITGAM (integrin subunit alpha M)
- SALL4 (spalt like transcription factor 4)
- SH3TC1 (SH3 domain and tetratricopeptide repeats 1)
- GLIS1 (GLIS family zinc finger 1)
- LRR1 (leucine rich repeat protein 1)
- RP5-1097F14.3
- VAT1 (vesicle amine transport 1)
- BPIFA1 (BPI fold containing family A member 1)
- GSX1 (GS homeobox 1)
- ABI3 (ABI family member 3)
- NDUFS4 (NADH:ubiquinone oxidoreductase subunit S4)
- RPL32P3 (ribosomal protein L32 pseudogene 3)
- HELB (DNA helicase B)
- TMEM69 (transmembrane protein 69)
- OSTC (oligosaccharyltransferase complex non-catalytic subunit)
- KLF17 (KLF transcription factor 17)
- TPM3P4 (tropomyosin 3 pseudogene 4)
- MZT2B (mitotic spindle organizing protein 2B)
- CCT8L2 (chaperonin containing TCP1 subunit 8 like 2)
- RP11-396C23.2
- GVINP1 (GTPase, very large interferon inducible pseudogene 1)
- RP11-843A23.1
- BBLN (bublin coiled coil protein)
- CXXC5 (CXXC finger protein 5)
- LINC00839 (long independently transcribed non-coding RNA 839)
- CLVS1 (clavesin 1)
- PNKD (PNKD metallo-beta-lactamase domain containing)
- MRPL13 (mitochondrial ribosomal protein L13)
- BTN2A2 (butyrophilin subfamily 2 member A2)
- TPSAB1 (tryptase alpha/beta 1)
- TIMM9 (translocase of inner mitochondrial membrane 9)
- OR8B8 (olfactory receptor family 8 subfamily B member 8)
- LINC01569 (long independently transcribed non-coding RNA 1569)
- ADORA2B (adenosine A2b receptor)
- FANCD2OS (FANCD2 opposite strand)
- COMMD6 (COMM domain containing 6)
- RPL29P7 (ribosomal protein L29 pseudogene 7)
- SNHG9 (small nucleolar RNA host gene 9)
- IKZF3 (IKAROS family zinc finger 3)
- IRF7 (interferon regulatory factor 7)
- RP11-421L21.3
- MAMSTR (MEF2 activating motif and SAP domain containing transcriptional regulator)
- TAC3 (tachykinin precursor 3)
- ZC3H12A (zinc finger CCCH-type containing 12A)
- KRT14 (keratin 14)
- RP11-193H5.1
- SEMA5B (semaphorin 5B)
- NBPF1 (NBPF member 1)
- GS1-111G14.1
- LINC00574 (long independently transcribed non-coding RNA 574)
- ABCC8 (ATP binding cassette subfamily C member 8)
- LY6S-AS1 (LY6S antisense RNA 1)
- PRSS59P (serine protease 59, pseudogene)
- ZNF280D (zinc finger protein 280D)

Study: E-MEXP-2559
